Peretinoin_NCI-H1792
Homo sapiens, Harmonizome dataset Tahoe Therapeutics Tahoe 100M Perturbation Atlas

Peretinoin perturbation in NCI-H1792 cell line (Tahoe Therapeutics)

Set type: drug perturbation
Association: gene-drug perturbation associations by differential expression of gene following drug perturbation
Measurement: gene expression by RNA-seq

Increased expression (100):
CXCL8, AKAP12, MYH9, TMSB10, SDK1, CDH13, NAV2, MT2A, APBB2, TRIO, STC1, VIM, PALM2AKAP2, CREB5, ITGA2, ANGPTL4, PTMA, THSD4, HSP90AA1, SAMD4A, MACF1, DTNA, EEF2, ASPH, AHNAK,
TNIP1, ELL2, APP, DCBLD2, PRRC2C, ENO1, MAP4K4, DST, DYNC1H1, TXNRD1, HSP90AB1, ERRFI1, MAP1B, RPL35, TMSB4X, LRRFIP1, APLP2, RPL3, HNRNPA2B1, HNRNPH1, SRGAP1, ABTB2, RPS3, ACTG1, EIF4G2,
SFTPA2, ATP13A3, SRRM2, CDCP1, OS9, MSN, CXCL5, PPP1R15A, CEP250, FUT8, KDM7A, FLNB, CPNE1, PFKP, PTPRF, RPS6, ADAMTS6, NEDD4L, CALM2, UBR4, RPL4, NPM1, HSPA8, FAM107B, PABPC1,
HMGA2, RPS12, RPLP2, PDIA4, HNRNPA1, PKM, DNAJC5, ITGB1, ASAP2, PLAUR, RPS8, PYGL, FMNL2, FLNA, RPL32, MKI67, SUN1, NAP1L1, HIPK2, RPL19, HSP90B1, HYOU1, YWHAE, CALU, SET

Decreased expression (100):
- IGFBP3 (insulin like growth factor binding protein 3)
- PDE4D (phosphodiesterase 4D)
- CD55 (CD55 molecule (Cromer blood group))
- GLCCI1 (glucocorticoid induced 1)
- FTH1 (ferritin heavy chain 1)
- DPYD (dihydropyrimidine dehydrogenase)
- ERO1A (endoplasmic reticulum oxidoreductase 1 alpha)
- LOX (lysyl oxidase)
- ARIH1 (ariadne RBR E3 ubiquitin protein ligase 1)
- RBPJ (recombination signal binding protein for immunoglobulin kappa J region)
- GPC6 (glypican 6)
- ANKRD28 (ankyrin repeat domain 28)
- FN1 (fibronectin 1)
- KYNU (kynureninase)
- GAPDH (glyceraldehyde-3-phosphate dehydrogenase)
- TENT5A (terminal nucleotidyltransferase 5A)
- KMT2E (lysine methyltransferase 2E (inactive))
- SCD (stearoyl-CoA desaturase)
- ITPR1 (inositol 1,4,5-trisphosphate receptor type 1)
- CD44 (CD44 molecule (IN blood group))
- ETV6 (ETS variant transcription factor 6)
- AOPEP (aminopeptidase O (putative))
- ZEB2 (zinc finger E-box binding homeobox 2)
- FNDC3B (fibronectin type III domain containing 3B)
- VRK2 (VRK serine/threonine kinase 2)
- MEF2A (myocyte enhancer factor 2A)
- TAS2R14 (taste 2 receptor member 14)
- MRPS6 (mitochondrial ribosomal protein S6)
- VMP1 (vacuole membrane protein 1)
- NRG1 (neuregulin 1)
- EGR1 (early growth response 1)
- EDIL3 (EGF like and discoidin domains 3)
- HILPDA (hypoxia inducible lipid droplet associated)
- MYADM (myeloid associated differentiation marker)
- TTC3 (tetratricopeptide repeat domain 3)
- MBNL1 (muscleblind like splicing regulator 1)
- FBXO11 (F-box protein 11)
- MKLN1 (muskelin 1)
- NCOA7 (nuclear receptor coactivator 7)
- TMEM131 (transmembrane protein 131)
- SLC5A3 (solute carrier family 5 member 3)
- AKAP9 (A-kinase anchoring protein 9)
- KDM2A (lysine demethylase 2A)
- HERC4 (HECT and RLD domain containing E3 ubiquitin protein ligase 4)
- PARP8 (poly(ADP-ribose) polymerase family member 8)
- FOS (Fos proto-oncogene, AP-1 transcription factor subunit)
- WTAP (WT1 associated protein)
- SEC31A (SEC31 homolog A, COPII component)
- ZSWIM6 (zinc finger SWIM-type containing 6)
- LOC102724023 (glutamine amidotransferase class 1 domain containing 3B)
- FOSB (FosB proto-oncogene, AP-1 transcription factor subunit)
- FNDC3A (fibronectin type III domain containing 3A)
- NTN4 (netrin 4)
- DLG1 (discs large MAGUK scaffold protein 1)
- SIK3 (SIK family kinase 3)
- ADD3 (adducin 3)
- CYP1B1 (cytochrome P450 family 1 subfamily B member 1)
- PRR16 (proline rich 16)
- REL (REL proto-oncogene, NF-kB subunit)
- SRP54 (signal recognition particle 54)
- GATAD2B (GATA zinc finger domain containing 2B)
- FAM20C (FAM20C golgi associated secretory pathway kinase)
- ATF7 (activating transcription factor 7)
- KLHL24 (kelch like family member 24)
- MINDY2 (MINDY lysine 48 deubiquitinase 2)
- MECOM (MDS1 and EVI1 complex locus)
- NRP1 (neuropilin 1)
- TAOK1 (TAO kinase 1)
- MYC (MYC proto-oncogene, bHLH transcription factor)
- INPP4B (inositol polyphosphate-4-phosphatase type II B)
- NFATC2 (nuclear factor of activated T cells 2)
- GRIK5 (glutamate ionotropic receptor kainate type subunit 5)
- TGFB1 (transforming growth factor beta 1)
- LGALS3 (galectin 3)
- HELZ (helicase with zinc finger)
- BRAF (B-Raf proto-oncogene, serine/threonine kinase)
- ATOSA (atos homolog A)
- POM121C (POM121 transmembrane nucleoporin C)
- CACNA2D1 (calcium voltage-gated channel auxiliary subunit alpha2delta 1)
- SEC22A (SEC22 homolog A, vesicle trafficking protein)
- MLLT3 (MLLT3 super elongation complex subunit)
- LCORL (ligand dependent nuclear receptor corepressor like)
- SOS2 (SOS Ras/Rho guanine nucleotide exchange factor 2)
- CCDC88A (coiled-coil and HOOK domain protein 88A)
- PNRC1 (proline rich nuclear receptor coactivator 1)
- ZNF33A (zinc finger protein 33A)
- AADAC (arylacetamide deacetylase)
- CAMK2D (calcium/calmodulin dependent protein kinase II delta)
- OSMR (oncostatin M receptor)
- STAT3 (signal transducer and activator of transcription 3)
- MAP3K2 (mitogen-activated protein kinase kinase kinase 2)
- ERN1 (endoplasmic reticulum to nucleus signaling 1)
- EPC1 (enhancer of polycomb 1)
- P4HA1 (prolyl 4-hydroxylase subunit alpha 1)
- SNTB1 (syntrophin beta 1)
- PIBF1 (progesterone immunomodulatory binding factor 1)
- HNRNPC (heterogeneous nuclear ribonucleoprotein C)
- PAFAH1B1 (platelet activating factor acetylhydrolase 1b regulatory subunit 1)
- BASP1 (brain abundant membrane attached signal protein 1)
- SEMA3A (semaphorin 3A)
